# CPC006 HCC515 6H-7b-cis-10.0

Organism: Homo sapiens
Source: Enrichr library LINCS L1000 Chem Pert
Set type: genes differentially expressed after treatment with a drug or compound
Resource: https://clue.io/

Up-regulated or higher (60):
- ABHD2 (abhydrolase domain containing 2, acylglycerol lipase)
- ACAP1 (ArfGAP with coiled-coil, ankyrin repeat and PH domains 1)
- AKAP8L (A-kinase anchoring protein 8 like)
- AKAP9 (A-kinase anchoring protein 9)
- ALDOB (aldolase, fructose-bisphosphate B)
- AMZ2 (archaelysin family metallopeptidase 2)
- ANKRD12 (ankyrin repeat domain 12)
- APEH (acylaminoacyl-peptide hydrolase)
- ATP6V0E1 (ATPase H+ transporting V0 subunit e1)
- AURKA (aurora kinase A)
- BSPRY (B-box and SPRY domain containing)
- C2orf68 (chromosome 2 open reading frame 68)
- CD7 (CD7 molecule)
- CD81 (CD81 molecule)
- CD84 (CD84 molecule)
- CDHR1 (cadherin related family member 1)
- CEP97 (centrosomal protein 97)
- CLN3 (CLN3 lysosomal/endosomal transmembrane protein, battenin)
- COPZ2 (coat protein complex I subunit zeta 2)
- COQ8A (coenzyme Q8A)
- CRBN (cereblon)
- CRYGB (crystallin gamma B)
- CRYGC (crystallin gamma C)
- DCTN5 (dynactin subunit 5)
- DECR2 (2,4-dienoyl-CoA reductase 2)
- DERA (deoxyribose-phosphate aldolase)
- DICER1 (dicer 1, ribonuclease III)
- DMAC2L (distal membrane arm assembly component 2 like)
- DSG2 (desmoglein 2)
- DTL (denticleless E3 ubiquitin protein ligase adapter)
- DYNC1LI1 (dynein cytoplasmic 1 light intermediate chain 1)
- EP300 (EP300 lysine acetyltransferase)
- EPOR (erythropoietin receptor)
- ERGIC3 (ERGIC and golgi 3)
- ERLIN1 (ER lipid raft associated 1)
- GLP2R (glucagon like peptide 2 receptor)
- GNAS (GNAS complex locus)
- H2AC11 (H2A clustered histone 11)
- HDGFL3 (HDGF like 3)
- HGD (homogentisate 1,2-dioxygenase)
- HMBS (hydroxymethylbilane synthase)
- HSP90B1 (heat shock protein 90 beta family member 1)
- HSPH1 (heat shock protein family H (Hsp110) member 1)
- IGHM (immunoglobulin heavy constant mu)
- KIF5C (kinesin family member 5C)
- KIRREL1 (kirre like nephrin family adhesion molecule 1)
- LHX1 (LIM homeobox 1)
- LOXL1 (lysyl oxidase like 1)
- LYRM1 (LYR motif containing 1)
- MTHFD2 (methylenetetrahydrofolate dehydrogenase (NADP+ dependent) 2, methenyltetrahydrofolate cyclohydrolase)
- NUSAP1 (nucleolar and spindle associated protein 1)
- PHGDH (phosphoglycerate dehydrogenase)
- PMM2 (phosphomannomutase 2)
- POLD4 (DNA polymerase delta 4, accessory subunit)
- PPIG (peptidylprolyl isomerase G)
- PRB1 (proline rich protein BstNI subfamily 1)
- PROS1 (protein S)
- PTK2B (protein tyrosine kinase 2 beta)
- TMEM258 (transmembrane protein 258)
- ZNF586 (zinc finger protein 586)

Down-regulated or lower (42):
- ADD3 (adducin 3)
- AKR1C1 (aldo-keto reductase family 1 member C1)
- ALDH9A1 (aldehyde dehydrogenase 9 family member A1)
- ALDOA (aldolase, fructose-bisphosphate A)
- AMDHD2 (amidohydrolase domain containing 2)
- AP1S1 (adaptor related protein complex 1 subunit sigma 1)
- CDK1 (cyclin dependent kinase 1)
- CLEC1B (C-type lectin domain family 1 member B)
- COL4A3 (collagen type IV alpha 3 chain)
- COX5B (cytochrome c oxidase subunit 5B)
- CRB1 (crumbs cell polarity complex component 1)
- DYRK1B (dual specificity tyrosine phosphorylation regulated kinase 1B)
- EED (embryonic ectoderm development)
- HLA-DMA (major histocompatibility complex, class II, DM alpha)
- HTR2C (5-hydroxytryptamine receptor 2C)
- HTR3A (5-hydroxytryptamine receptor 3A)
- IKZF1 (IKAROS family zinc finger 1)
- ITCH (itchy E3 ubiquitin protein ligase)
- KAT8 (lysine acetyltransferase 8)
- LINC01565 (long independently transcribed non-coding RNA 1565)
- LPGAT1 (lysophosphatidylglycerol acyltransferase 1)
- NTRK2 (neurotrophic receptor tyrosine kinase 2)
- NUBP2 (NUBP iron-sulfur cluster assembly factor 2, cytosolic)
- PDE4DIP (phosphodiesterase 4D interacting protein)
- PGM1 (phosphoglucomutase 1)
- SLC29A1 (solute carrier family 29 member 1 (Augustine blood group))
- SPINK2 (serine peptidase inhibitor Kazal type 2)
- URI1 (URI1 prefoldin like chaperone)
- ZNF821 (zinc finger protein 821)
- ZNF83 (zinc finger protein 83)
- ZNF839 (zinc finger protein 839)
- ZNF84 (zinc finger protein 84)
- ZNF93 (zinc finger protein 93)
- ZNHIT1 (zinc finger HIT-type containing 1)
- ZNRF4 (zinc and ring finger 4)
- ZP2 (zona pellucida glycoprotein 2)
- ZPBP (zona pellucida binding protein)
- ZRSR2 (zinc finger CCCH-type, RNA binding motif and serine/arginine rich 2)
- ZSCAN12 (zinc finger and SCAN domain containing 12)
- ZSCAN16 (zinc finger and SCAN domain containing 16)
- ZYX (zyxin)
- ZZEF1 (zinc finger ZZ-type and EF-hand domain containing 1)
